Organism: Homo sapiens
Source: Enrichr library Sciplex Drug Perturbation Signatures 2025
Set type: genes differentially expressed after treatment with a drug or compound
Resource: https://jaspar.elixir.no/

Up-regulated or higher (500):
RPL37A, RPL8, NSMCE2, CTCF, SRP14, KARS1, BRIP1, YPEL2, CLASP2, UBE2B, PHC3, IGF2BP2, CASK, WSB1, ZNF609, DTNB, MINK1, FMNL3, RGS6, GTF2A1, CCDC146, TOMM7, UXS1, PSMB5, GOT2,
USP9X, CAMSAP2, HDLBP, RPS2, TRPM4, CHCHD2, RPS6KB1, CHST15, MAP4, WWC1, FBXO34, YWHAQ, VAV3, OGA, SNRPA, ASAP1, CTSD, CEP192, PIGU, SGSM2, RPL23, DDX6, MBNL1, NRG3, ARID1A,
RERE, LIN9, PIK3R1, EPS15L1, AEBP2, CA4, RPS19, CTNNA3, TRIM37, SSH2, ASF1B, NUDT19, LARGE1, TFDP2, NUDCD3, ITPKC, SBNO1, KCNK1, NF2, BICD1, DTNA, LETMD1, NPR2, CSPP1, MED9,
MDM2, RARS1, RPL39, DYM, RAB1A, NOP58, EEIG1, AKAP8L, ADCY1, GNA13, NCOA1, ETFA, PKM, BRCA1, RPL18A, RACK1, ACYP2, SMIM14, SCUBE2, GLO1, VPS45, COPE, ARL15, CD164, ALDH18A1,
RPLP0, PPP2R2A, NVL, PCYOX1, NCOA2, CENPB, KAZN, GNB1, EEF2, RPL18, TYK2, GATA3, MAN2A1, KRT19, ARHGAP29, RAD9A, VGLL4, RPL28, ELAPOR1, ITGB4, COX4I1, LRP1B, IER2, CCNI, MVP,
DNM1, FBXW11, APPBP2, TSC2, PICALM, ANKS1A, SYTL2, RUNX1, RPL13A, ZFP64, CYP20A1, APOD, PPP1R13L, PPP1R2, VASP, CERS6, IQCN, DENND4C, ERRFI1, RPL38, TPM4, RBM23, MRPS21, SAP30BP, DNM1L,
CACNG4, RPL27, SPTSSB, ATP6V0D1, PRKCI, YWHAE, MYO9A, ZRANB2, STAG2, FNBP1L, MXD4, RPS28, SPRED2, CBX1, SLC5A6, LGALS3, PEX14, RBM3, VPS35, NPM1, TUBD1, MCC, ZKSCAN1, PPP1CB, NFIB,
GAPDH, UBL4A, MYO5C, SPICE1, MARK3, CRK, RPS3, PRDM4, CSDE1, RPL23A, DPP3, PAICS, VDAC1, RPS21, ZMYM2, HSF1, EML5, CMTM8, ATP6V0E1, EXD3, GCH1, LPP, CCDC85B, TCF12, SULF1,
POLA1, CD151, UGDH, ATP5F1B, FLOT1, MYCBP2, PDXDC1, TP53, TRIO, FAM133B, PHKG2, ANXA2, TMEM184B, DLG1, COX6C, CTBP2, HGS, GALNT15, CMYA5, ATP1B1, RPL12, TUBB, BMP7, BCAS1, RICTOR,
EPC1, PLEC, USP22, ABAT, ADNP, ARHGAP24, NUP210, CLTB, DOCK5, CGN, RPS16, ABL2, FAM168B, NEO1, EEF1A2, DIAPH2, CAMKK2, SEC13, ANKRD13D, TIMM9, CLIC1, RSL1D1, SYNPO2, PACS2, RSL24D1,
LSR, UQCRH, ETF1, ITFG1, PPRC1, RPL30, RPL34, UBR2, PAFAH1B2, ZNF462, ZKSCAN5, AMFR, FNBP1, RAB11FIP1, OSGIN2, PPM1D, GET3, PFKP, TMEM248, RPS17, RPS27A, GLB1, CREB1, YWHAZ, CS,
CDK5RAP2, PSD3, KHDRBS1, MLLT3, ARMC9, SESN2, SGMS1, MYL12A, KLF6, VMP1, CNNM4, SRSF4, EIF2S1, RPS6, CHD1, ZNF787, RPS15A, FGF13, DAZAP1, KRT18, NLN, RPS8, MED25, PIP5K1A, POGZ,
CYB561, FAM234A, FAM177A1, CCDC125, HSPB1, RMDN3, ERGIC1, SH2D3A, AK3, COBL, PITPNB, RPL29, USP33, TRERF1, SETD5, RPS9, MYOF, TXNRD1, UBE2Z, RBM4, EPHA6, TEX14, RPL15, SLC1A5, RCL1,
COASY, PTBP3, PDE8A, AREG, CFDP1, KDM5B, SLC25A24, CDH18, EIF3E, RNF19A, RPS11, RPL19, MRPL13, RPL37, ARHGEF3, ATAD2, HS3ST5, REV3L, GRB2, BMAL2, POLR2A, OCIAD1, GOLM2, RPL10A, CYRIB,
KIF13A, RPL31, MYO10, AZIN1, RPS27, GMCL1, ETNK1, PABPC1, DDX5, DLG5, NHP2, RPL32, RPL11, ADAMTS19, R3HDM2, KPNA4, PIGX, RXRA, ZNF217, SERINC5, GPHN, SMG5, RPS12, MCCC2, ASTN2,
TNRC18, ATG7, FUT8, PSMA3, GSTZ1, RHPN2, ANKS1B, DOCK1, COG4, ZNF43, FLNA, MAP3K5, DIP2C, CCDC170, CHLSN, SIPA1L2, AK7, EIF5, TMEM131L, TRIM33, COX7C, PUM1, KALRN, CAP1, SEC31A,
ARHGAP10, GTF2IRD1, MLLT10, MYO6, KDM4B, RPLP1, RMND1, RFX3, PRPF40A, LRCH3, TYSND1, AP3B1, ATXN10, HEATR5B, GPATCH2L, SKA2, NONO, ADCY8, SESTD1, INTS6, ATG5, ZSCAN5A, TMEM120B, HS3ST3A1, EXOC6,
EVL, COX5A, GPRC5A, CCNYL1, SULF2, CNOT4, UBE2V2, LRRFIP1, SEPTIN9, CHFR, KLHL27, ATG16L1, SASH1, SLC4A2, KRT8, USP8, H3-3B, RPL7, MCL1, USP48, POLR3C, RPS5, ARPP19, RPS10, TMED10,
ATG12, SNX29, ARF1, ARMC8, HNRNPR, FBXO11, RPS29, TBC1D12, BTBD9, ACVR1B, ACTG1, ELOF1, PPL, RABL6, PATJ, RPS13, GLIS2, DDAH1, RPS15, ARID2, D2HGDH, APRT, SETBP1, NOTCH3, LMF1,
SUSD6, HOOK3, CENPP, NBEA, GREB1L, BICRAL, PPP6R2, AUH, CORO1B, THSD4, TMEM245, LONP2, PTPN12, DIDO1, GABPB2, MIPEP, GNPDA1, ASH1L, NBPF19, LIMK2, COX15, RPL35, ARRB1, PAFAH1B1, CDH15

Down-regulated or lower (500):
ATIC, KPNA2, ANKIB1, CTNND2, RMND5B, SREBF1, IFITM3, TTC3, COG8, ESR1, TBC1D23, KCMF1, GPSM2, ZMYND8, TMPRSS4, CPSF2, NUMB, PMEPA1, SWAP70, PRRC2C, RPS18, FOXK1, TMCC1, DNAJA3, ELF2,
SPTBN1, AMZ1, SLC39A6, SUPT16H, FZR1, GON4L, SOS2, KIF4A, WAPL, PROC, GMPS, RAB3GAP1, CADM1, CNOT2, SLC44A2, CMC2, SENP5, FAM120B, STRN3, TBL1XR1, NECAB1, NALF1, BST2, SF3B2, FOXO1,
RB1CC1, TUBA1B, VDAC2, SLC38A1, PREX1, SMG7, DSCAM, KIF5B, TFF1, DTD1, MREG, TRIP11, ELOVL6, SPG21, ICE1, RNPS1, ZMYND11, CKAP5, AP2S1, NRIP1, ELK4, INO80, RBM47, NCAPD2, ANAPC5,
TACC1, ZDHHC12, SON, HELZ2, B4GALT1, CPLANE1, ANKRD13C, INPP4B, TRIM28, MSH3, EPHA4, SPSB1, DCTN5, ACTN4, ST3GAL2, SPINT2, EPS8, LAPTM4A, ARIH1, MAP3K1, MMS19, PPIB, FBH1, CCND1, EHBP1,
PSMA7, ADAR, LMBR1, FAM120C, IGF1R, MAPK6, GOLGA4, TRIM25, EIF4G1, DMXL1, PTBP2, ZNRF1, DHCR7, SETD2, AFF4, NCAM2, NCOA3, IGFBP4, SYDE2, ZRANB3, TANC2, H2AJ, PLEKHA6, CLTC, AFG2A,
TMBIM6, BARD1, GRN, MAPK9, HERC1, SUZ12, HDGF, NSMAF, PTPRE, FOXP1, GNGT1, ATP2A2, ASPM, BCAS3, DIS3L2, PHIP, EIF2AK2, UBE2D3, KYNU, VCL, SIPA1L1, CAMKMT, TET2, DLC1, NINJ1,
UBE2H, ARFGEF3, NCAPG2, SCLT1, CLCN7, TBC1D9, ARHGAP11B, BOD1L1, MYH14, NAALADL2, NAP1L1, SLC7A5, DDX56, BTBD7, LCORL, AGO2, BAZ1A, HSPA5, PRLR, GINM1, LDLRAD4, UPF1, GPATCH8, BCL2, ZMYM1,
TRAPPC10, IREB2, SHISA9, NAV2, MIS18BP1, RRBP1, TMEM64, ADGRG6, THBS1, YAF2, KAT6A, TM7SF3, RPTOR, CDV3, MED12L, SQLE, SLC25A21, GNPTAB, DCDC2, RAD51B, NOS1AP, BRI3BP, RNASE3, UVRAG, EPRS1,
PKP4, CKAP4, PTMA, GAN, IRS1, PEAK1, PRRC2B, EXOC4, PRDX5, CUL3, KANSL1, PXDN, POTEF, SIN3A, MED13L, ZFHX3, EXT1, AKAP9, MCM6, KCTD3, SSR4, NRDC, CRYBG1, GREB1, RPRD2,
MGMT, HSP90AB1, WDR33, DSPP, WDR70, FNDC3A, PLEKHA5, RC3H1, AOPEP, YWHAB, GNAQ, H1-10, CUX1, SRGAP1, PFDN4, IGFBP5, CLDN7, PPM1E, GRHL2, HIVEP3, ECT2, BRD1, SCD, HLA-E, SDK1,
VPS13D, RANBP17, MSI2, SETD3, PLK2, TOP2A, PNKD, HSP90AA1, OSBPL10, ITPRID2, TPM3, HNRNPUL1, DST, ABHD17B, ALG3, THRB, HACD2, PACS1, PCNT, DEK, SIPA1L3, MEF2A, VPS53, FAM168A, ELP2,
IQCK, HERC6, WWC3, YME1L1, CLSTN2, PAPSS2, ZFAND6, LURAP1L, KCTD20, CRADD, ANO10, ZNF148, NUCKS1, TCF7L2, IFI6, HSPA8, RAB6A, GPC6, FOXO3, MAPKAP1, ZNF91, LDLR, ADIPOR2, RSF1, PPP2R5C,
CA12, TPX2, HEATR6, NRP1, GNB5, AGR2, JAK2, PDZRN3, G2E3, BASP1, PSMD5, ADAM17, TM7SF2, MKI67, FRMD4A, TASOR2, DPY19L1, MED13, DNAJC2, TNFRSF12A, ENPP1, TBL1X, RFX7, SLC7A2, MYADM,
RTN3, ARHGAP26, GGA2, SCYL2, ARL6IP1, MTCL2, UBR4, MAPK1, PRR11, RGS17, INSR, ARID5B, SFXN2, STAT1, SRRM2, UBTF, LGALS3BP, PAN3, ITGA2, CBX5, TRIP12, SYNE2, WNK1, CLINT1, TPR,
IFI27, SLC6A14, RABEP1, ENAH, ERBB4, CADPS2, AFG1L, TMEM38B, RAB11FIP3, GTF2I, DNAJC5, EIF4G3, SERGEF, LMNB1, RIGI, TFRC, RCOR1, SUMF1, FAM222B, ISG15, NCKAP5, ADGRV1, TRRAP, TENM3, RHOBTB3,
EFR3A, INSIG1, CENPF, HNRNPF, WASHC5, BRCA2, SLC35E1, UBE2D2, RBM6, FRYL, BPTF, TEAD1, PPP2R2C, STAT2, LY6E, TRPM7, BRWD1, ITGB5, AKAP10, N4BP2L2, EIF2AK1, FLNB, WDFY1, PPP2R5E, BCAS4,
IFNAR1, LRCH1, SLC38A2, UBR5, CAMTA1, PLXDC2, PBX1, ABCA12, ZFR, LYPD6B, NMT1, HSPD1, DNAJC1, GLYR1, ATP2B1, ATP1A4, NKTR, DPH6, BAZ2A, JARID2, MACROD2, ANKRD11, TPD52, RAD21, RTN4,
TMX1, ORC3, PLCB1, KTN1, ANLN, TCEAL4, SIRT1, GFRA1, HELZ, ENO1, WWOX, DHDDS, GPS1, MALRD1, LMTK2, STARD13, CBL, DCAF7, MUSK, PCMTD2, TNPO3, AP1G1, ASCC3, LYPD6, FBXO21,
SEC14L1, ARID3A, CELSR2, MAU2, MGP, BRAF, GNA12, ARFGEF1, NIPBL, PARP14, LCOR, ARTN, SRPK2, PAWR, PKIB, TAF2, FNBP4, SMC4, GSE1, PBX3, LMAN2, ERBB3, NFATC2IP, DNASE2, TBC1D5,
MLEC, SNTB2, SERPINA3, KIF18A, MAP3K20, ZHX2, ATAD2B, RSU1, PMP22, NUP98, SYAP1, ATP13A3, NFE2L2, ATP8A2, AFTPH, EFCAB14, SEMA3C, MBD4, SH3RF1, ACTN1, CENPE, EIF4B, ARPC2, COX8A, PTPRK

Gene set: MCF7 BISINDOLYLMALEIMIDE IX 100NM 24H
